Organism: Homo sapiens
Source: Harmonizome dataset CMAP Signatures of Differentially Expressed Genes for Small Molecules
Set type: small molecule perturbation
Association: gene-small molecule associations by differential expression of gene following small molecule perturbation
Measurement: gene expression by microarray

Increased expression (99):
- NF1 (neurofibromin 1)
- SHOX2 (SHOX homeobox 2)
- GARNL3 (GTPase activating Rap/RanGAP domain like 3)
- APBA1 (amyloid beta precursor protein binding family A member 1)
- LINC03124 (long independently transcribed non-coding RNA 3124)
- HTR2A (5-hydroxytryptamine receptor 2A)
- SPOCK2 (SPARC (osteonectin), cwcv and kazal like domains proteoglycan 2)
- CD58 (CD58 molecule)
- CHI3L2 (chitinase 3 like 2)
- SLC6A2 (solute carrier family 6 member 2)
- MTHFR (methylenetetrahydrofolate reductase)
- ONECUT2 (one cut homeobox 2)
- JUN (Jun proto-oncogene, AP-1 transcription factor subunit)
- COL1A1 (collagen type I alpha 1 chain)
- PLA2G2A (phospholipase A2 group IIA)
- AKAP5 (A-kinase anchoring protein 5)
- SLAMF7 (SLAM family member 7)
- DMRT1 (doublesex and mab-3 related transcription factor 1)
- CDKN2D (cyclin dependent kinase inhibitor 2D)
- IDI2-AS1 (IDI2 antisense RNA 1)
- CYP3A7 (cytochrome P450 family 3 subfamily A member 7)
- FHL1 (four and a half LIM domains 1)
- LLPH (LLP homolog, long-term synaptic facilitation factor)
- WSB1 (WD repeat and SOCS box containing 1)
- RASGRP2 (RAS guanyl releasing protein 2)
- ING2 (inhibitor of growth family member 2)
- CD79B (CD79b molecule)
- H6PD (hexose-6-phosphate dehydrogenase/glucose 1-dehydrogenase)
- FUT6 (fucosyltransferase 6)
- HFE (homeostatic iron regulator)
- COL14A1 (collagen type XIV alpha 1 chain)
- IL16 (interleukin 16)
- UPK3B (uroplakin 3B)
- CACNG3 (calcium voltage-gated channel auxiliary subunit gamma 3)
- ANKLE2 (ankyrin repeat and LEM domain containing 2)
- ARHGAP4 (Rho GTPase activating protein 4)
- ARHGEF38 (Rho guanine nucleotide exchange factor 38)
- CDK13 (cyclin dependent kinase 13)
- FBLN1 (fibulin 1)
- CFAP410 (cilia and flagella associated protein 410)
- GYPB (glycophorin B (MNS blood group))
- CCNP (cyclin P)
- COL4A3 (collagen type IV alpha 3 chain)
- REEP2 (receptor accessory protein 2)
- PPT2 (palmitoyl-protein thioesterase 2)
- TMLHE (trimethyllysine hydroxylase, epsilon)
- AQP7 (aquaporin 7)
- ITPR2 (inositol 1,4,5-trisphosphate receptor type 2)
- RAB6B (RAB6B, member RAS oncogene family)
- TAF6L (TATA-box binding protein associated factor 6 like)
- ZNF407 (zinc finger protein 407)
- PDE1C (phosphodiesterase 1C)
- EGR1 (early growth response 1)
- ZNF440 (zinc finger protein 440)
- GPR137 (G protein-coupled receptor 137)
- VN1R1 (vomeronasal 1 receptor 1)
- PHLDA1 (pleckstrin homology like domain family A member 1)
- FOXG1 (forkhead box G1)
- CRH (corticotropin releasing hormone)
- ADH1B (alcohol dehydrogenase 1B (class I), beta polypeptide)
- DMXL2 (Dmx like 2)
- PCDH7 (protocadherin 7)
- ZSCAN32 (zinc finger and SCAN domain containing 32)
- LAPTM5 (lysosomal protein transmembrane 5)
- NFKBIB (NFKB inhibitor beta)
- PKNOX2 (PBX/knotted 1 homeobox 2)
- POLM (DNA polymerase mu)
- AK1 (adenylate kinase 1)
- ATPAF2 (ATP synthase mitochondrial F1 complex assembly factor 2)
- XIAP (X-linked inhibitor of apoptosis)
- DCTN1 (dynactin subunit 1)
- EXOC7 (exocyst complex component 7)
- SNED1 (sushi, nidogen and EGF like domains 1)
- DGCR2 (DiGeorge syndrome critical region gene 2)
- ANO1 (anoctamin 1)
- RPL35A (ribosomal protein L35a)
- F2RL2 (coagulation factor II thrombin receptor like 2)
- CLTA (clathrin light chain A)
- GPR143 (G protein-coupled receptor 143)
- ITGA3 (integrin subunit alpha 3)
- RBFOX1 (RNA binding fox-1 homolog 1)
- ADAM12 (ADAM metallopeptidase domain 12)
- PWAR5 (Prader Willi/Angelman region RNA 5)
- MVB12B (multivesicular body subunit 12B)
- OXCT2 (3-oxoacid CoA-transferase 2)
- DHRS12 (dehydrogenase/reductase 12)
- RND2 (Rho family GTPase 2)
- PRKACG (protein kinase cAMP-activated catalytic subunit gamma)
- DCSTAMP (dendrocyte expressed seven transmembrane protein)
- CLCA2 (chloride channel accessory 2)
- TNS1 (tensin 1)
- APBA2 (amyloid beta precursor protein binding family A member 2)
- CPM (carboxypeptidase M)
- PARVA (parvin alpha)
- FGF16 (fibroblast growth factor 16)
- ARVCF (ARVCF delta catenin family member)
- CYP26A1 (cytochrome P450 family 26 subfamily A member 1)
- IL1A (interleukin 1 alpha)
- RAB3GAP2 (RAB3 GTPase activating non-catalytic protein subunit 2)

Decreased expression (100):
- GADD45G (growth arrest and DNA damage inducible gamma)
- CDADC1 (cytidine and dCMP deaminase domain containing 1)
- COPZ2 (coat protein complex I subunit zeta 2)
- TMEM158 (transmembrane protein 158)
- PRSS16 (serine protease 16)
- GID4 (GID complex subunit 4 homolog)
- CLGN (calmegin)
- CORT (cortistatin)
- GAS2 (growth arrest specific 2)
- CLCF1 (cardiotrophin like cytokine factor 1)
- ERCC5 (ERCC excision repair 5, endonuclease)
- PTPRU (protein tyrosine phosphatase receptor type U)
- MAD1L1 (mitotic arrest deficient 1 like 1)
- NOS1AP (nitric oxide synthase 1 adaptor protein)
- CLSTN2 (calsyntenin 2)
- MUC3A (mucin 3A, cell surface associated)
- CDR2L (cerebellar degeneration related protein 2 like)
- KRT8P12 (keratin 8 pseudogene 12)
- RPGRIP1L (RPGRIP1 like)
- TUBG2 (tubulin gamma 2)
- GPR21 (G protein-coupled receptor 21)
- B3GNT3 (UDP-GlcNAc:betaGal beta-1,3-N-acetylglucosaminyltransferase 3)
- ZNF862 (zinc finger protein 862)
- RAD54L2 (RAD54 like 2)
- S100A9 (S100 calcium binding protein A9)
- OVOL1 (ovo like transcriptional repressor 1)
- CAMK1 (calcium/calmodulin dependent protein kinase I)
- CNP (2',3'-cyclic nucleotide 3' phosphodiesterase)
- GABRB2 (gamma-aminobutyric acid type A receptor subunit beta2)
- MUL1 (mitochondrial E3 ubiquitin protein ligase 1)
- PGS1 (phosphatidylglycerophosphate synthase 1)
- LMNB1 (lamin B1)
- ZNF324 (zinc finger protein 324)
- LRRC37A2 (leucine rich repeat containing 37 member A2)
- CLDN15 (claudin 15)
- STON1 (stonin 1)
- ACTL8 (actin like 8)
- PGR (progesterone receptor)
- RPL10L (ribosomal protein L10 like)
- ALS2CL (ALS2 C-terminal like)
- MRM1 (mitochondrial rRNA methyltransferase 1)
- RASSF2 (Ras association domain family member 2)
- EFNA3 (ephrin A3)
- TCTA (T cell leukemia translocation altered)
- SLPI (secretory leukocyte peptidase inhibitor)
- FGL1 (fibrinogen like 1)
- ACBD4 (acyl-CoA binding domain containing 4)
- CENPO (centromere protein O)
- STARD3 (StAR related lipid transfer domain containing 3)
- USB1 (U6 snRNA biogenesis phosphodiesterase 1)
- PLA2G10 (phospholipase A2 group X)
- MATK (megakaryocyte-associated tyrosine kinase)
- ZNF639 (zinc finger protein 639)
- OR1D2 (olfactory receptor family 1 subfamily D member 2)
- CYP2B7P (cytochrome P450 family 2 subfamily B member 7, pseudogene)
- RPRM (reprimo, TP53 dependent G2 arrest mediator homolog)
- RPL23AP32 (ribosomal protein L23a pseudogene 32)
- NACA2 (nascent polypeptide associated complex subunit alpha 2)
- STRA6 (signaling receptor and transporter of retinol STRA6)
- ADAM15 (ADAM metallopeptidase domain 15)
- NPFFR1 (neuropeptide FF receptor 1)
- CLUHP3 (CLUH pseudogene 3)
- ARHGEF16 (Rho guanine nucleotide exchange factor 16)
- DNMT3A (DNA methyltransferase 3 alpha)
- MFSD12 (major facilitator superfamily domain containing 12)
- MGC12488
- GTF3C5 (general transcription factor IIIC subunit 5)
- PCDHB13 (protocadherin beta 13)
- CERK (ceramide kinase)
- VPS9D1 (VPS9 domain containing 1)
- ZIC3 (Zic family zinc finger 3)
- ZNF816 (zinc finger protein 816)
- PLCXD1 (phosphatidylinositol specific phospholipase C X domain containing 1)
- INPP1 (inositol polyphosphate-1-phosphatase)
- TAB1 (TGF-beta activated kinase 1 (MAP3K7) binding protein 1)
- S100A7 (S100 calcium binding protein A7)
- GMEB1 (glucocorticoid modulatory element binding protein 1)
- RNF43 (ring finger protein 43)
- STK16 (serine/threonine kinase 16)
- MPI (mannose phosphate isomerase)
- TRIM36 (tripartite motif containing 36)
- BPGM (bisphosphoglycerate mutase)
- OSGIN1 (oxidative stress induced growth inhibitor 1)
- CNKSR1 (connector enhancer of kinase suppressor of Ras 1)
- CIDEC (cell death inducing DFFA like effector c)
- BLNK (B cell linker)
- PLA2G3 (phospholipase A2 group III)
- OR2B6 (olfactory receptor family 2 subfamily B member 6)
- RASSF8 (Ras association domain family member 8)
- GPR27 (G protein-coupled receptor 27)
- PRSS53 (serine protease 53)
- TMEM120B (transmembrane protein 120B)
- TCTN1 (tectonic family member 1)
- ARMC6 (armadillo repeat containing 6)
- MACF1 (microtubule actin crosslinking factor 1)
- BMP15 (bone morphogenetic protein 15)
- CAMK4 (calcium/calmodulin dependent protein kinase IV)
- SLC2A6 (solute carrier family 2 member 6)
- STK25 (serine/threonine kinase 25)
- EDAR (ectodysplasin A receptor)

Gene list: enoxacin-5251
